# SELP

Organism: Homo sapiens
Source: Harmonizome dataset LINCS L1000 CMAP CRISPR Knockout Consensus Signatures
Set type: gene perturbation
Association: gene-gene associations by differential expression of gene A following perturbation of gene B
Measurement: gene expression by L1000 assay

selectin P (granule membrane protein 140kDa, antigen CD62). This gene encodes a 140 kDa protein that is stored in the alpha-granules of platelets and Weibel-Palade bodies of endothelial cells. This protein redistributes to the plasma membrane during platelet activation and degranulation and mediates the interaction of activated endothelial cells or platelets with leukocytes. The membrane protein is a calcium-dependent receptor that binds to sialylated forms of Lewis blood group carbohydrate antigens on neutrophils and monocytes. Alternative splice variants may occur but are not well documented. [provided by RefSeq, Jul 2008] (NCBI Entrez Gene Database, 6403)

Increased expression (250):
CXCL14, GAS1, PLAT, TNNT1, HS2ST1, HBB, MDFIC, SSBP2, LYZ, FHL1, LGALS13, SUB1, ANPEP, PDLIM3, PBX1, HOXC6, C7, SRPX, LAMP5, ID1, LMNB1, SPARC, SDC2, ARID4A, CD320,
SPON1, FCGBP, POGLUT2, ADGRL2, RTN2, FGFR3, STON1, NR2F1, SRGN, CD200, SAMSN1, PRKD3, DCHS1, NID1, PTPRN2, CALD1, COLEC12, FSTL1, DCK, DLK1, AURKB, SELENOP, PRDX2, CDKN2C, OLFM1,
NLGN4X, PDGFD, WT1, SPARCL1, PTGIS, FOXF1, PDGFRA, POLE2, CLEC2B, FBXO11, XPO7, ID4, SLC2A4RG, IL13RA2, CDH11, CD36, OIP5, NPTX2, IMPA2, TMEM47, COL3A1, LOXL2, MEN1, PLN, RNF144A,
ACYP1, SPRY1, DLGAP5, HADHA, GJA1, LAPTM4B, DDR2, KIF20A, BIRC5, HSPB1, DPYSL3, CDCA4, DMD, RPA3, PLSCR4, TGFB3, CDC7, HOXB2, LOX, UGT2B17, ANXA6, KANK2, FCGR2A, SPC25, DES,
TPM2, ITGAE, HEY1, SLC35E2B, SALL2, KIF15, CTBP1, REEP1, CDC20, ACKR3, FTO, RGS1, TFPI, NTS, PAFAH1B1, PRIM1, CCNF, TAF9B, LAPTM5, NREP, MN1, SLIT2, SFRP1, FBXO5, BCHE,
CRABP2, MATN2, CXCL12, SLC6A8, ALDOC, LIG1, ZNF423, DPYD, PRRX1, PSRC1, BNIP3, MTHFD1, MBOAT7, PEG3, NHERF1, GBP1, KLHL23, MEIS2, METRN, DCXR, THBD, NSG1, MFAP2, TSPAN12, CPE,
PTTG1, CDC42, B3GNT1, RAPSN, TMEM106C, HSDL2, PRR5L, PDGFRL, LAMA4, SDHD, ACADM, DHFR, NETO2, LRRC17, PDLIM2, ASF1B, HSPA13, GNA11, GATA2, OLFML3, CLC, GSTM3, HLA-DPA1, MRC2, NUDT21,
SLC25A24, BEX1, IFT81, LCP1, AEBP1, VWF, RNASEH2A, SDC1, GINS2, FBN1, ANP32E, RGS5, COQ2, ITGB3BP, SORL1, PLK1, MGP, LYVE1, PAFAH1B3, ICMT, FABP4, ROR2, ZW10, PRKD1, ETS2,
KIF18B, MLF1, NDNF, ATP10B, CILP, ADAMDEC1, KIF11, TCF21, HOPX, TFDP1, RUVBL1, GPA33, CYTIP, ISL1, PBK, DNMT3B, ZSCAN18, SEPTIN10, IFRD2, MYBL2, INSIG1, TSPAN7, TCFL5, HNRNPA0, PCGF2,
HEPH, TMSB15A, HCLS1, MECOM, MAB21L2, MAP7, TRIP13, STOML2, DEK, GUCY1B1, CXCL9, ZDHHC13, TGFB1I1, ANOS1, FUBP1, SST, COL1A2, MAGEA3, TRMT5, F2R, ID3, PROM1, EFEMP1, WASF1, NAA40

Decreased expression (249):
HSPA1A, GPRC5A, ADO, TACSTD2, CDKN1A, IFI27, MMP7, CYP1B1, TNFSF10, FIS1, YBX3, LAMC2, BIK, RELB, CHAC1, H2BC12, TGM2, ISG15, AKR1C2, FKBP11, GABRP, IRS2, DNAJB2, KYNU, CFB,
INPP4B, PERP, HERC6, LYN, ASNS, S100A10, TNFRSF12A, ASS1, TGFA, IFIH1, DEFB1, H2BC5, DSP, IPO13, MET, IFIT1, SLC6A14, TGFBI, PARP12, ATF3, COCH, IFI6, MSMB, FXYD3, AZGP1,
SAT1, ISG20, SOX4, PDZK1IP1, CCL20, SERPINA3, VGLL4, KRT17, HGD, FGG, APOD, TIPARP, FGB, MX1, IER5, IFI44L, H2AC6, STAT1, KRT7, PMEPA1, SFTPA2, KRT14, GABARAPL1, HSPH1, ORM1,
STC2, LBH, TUT7, EIF5B, IFIT3, MLPH, TM4SF1, LTF, DNAJC2, DDIT3, BTF3P11, FGA, HSPA6, IL1RN, ALB, E2F2, HLA-A, GALNT3, TLK2, CHMP4A, EPCAM, LYST, RBM47, LAMB3, KRT19,
OFD1, WASHC4, LCN2, NRBF2, COL9A2, SQSTM1, LGALS3, SPINK1, DNMBP, MICAL2, TARP, MVP, SLPI, PRSS23, PLAAT3, CD55, RPS4Y1, TUBB2A, TYMP, SERPINA1, ANXA1, KMT5B, ITGAV, IRF9, RALB,
LTBR, POLDIP2, TRIP6, CXCL8, GSN, OAS2, CNOT4, ANXA11, UBE2L6, IL32, PPP1R15A, RPS27L, JUNB, CXCL13, NVL, TPD52L1, CX3CR1, AKR1C1, VAMP8, KRT15, SPATS2L, UCHL1, OAS1, APOL1, KDM5A,
ZMAT3, TRIP12, ANO1, ZNF394, CHI3L2, DNAJB1, PLAAT4, ERCC5, ZNHIT1, GADD45A, CXCL2, AMDHD2, PICALM, GNAS, CYBA, MED13, BCL2L13, USP18, FN1, PLK2, DKK1, NAMPT, PHLDA2, GATAD1, CYB5A,
INHBA, WARS1, SORBS2, KRT6A, NOTCH2NLA, EGR1, AKAP9, OGA, RXYLT1, NKX3-1, TSPAN8, ZNF365, SFTPB, SLC3A2, ALDH8A1, CAPG, SOX9, CYP24A1, NOP2, DUSP10, GNLY, PHLDA3, CLDN8, BUD31, OAS3,
TDRD7, CHI3L1, CAPN2, TNFRSF10B, TRIM22, CST7, TNFAIP3, TEX10, PHF11, TAPBPL, PMAIP1, ARL8B, MLLT11, IFIT2, PSAP, EHHADH, CD9, SLC5A6, RND1, KLK11, ZIC1, SPR, LARP6, PSEN1, BIRC3,
KLHL24, NCOA3, PAPSS1, IRF7, EIF6, SH3YL1, TNFRSF21, SMARCA2, CEMIP, DNM1L, MYD88, SHTN1, CSTB, ZFAND5, TESC, ATP6V1E1, SLC2A10, MPHOSPH8, S100P, KMO, GOLGB1, BTG1, PDXK, NKG7

Link: https://ncbi.nlm.nih.gov/gene/6403
